CPC006 HT29 6H-akt inhibitor x-24.0
Homo sapiens, Enrichr library LINCS L1000 Chem Pert

Set type: genes differentially expressed after treatment with a drug or compound
Resource: https://clue.io/

Up-regulated or higher (43):
- ABHD2 (abhydrolase domain containing 2, acylglycerol lipase)
- ACTB (actin beta)
- ADH5 (alcohol dehydrogenase 5 (class III), chi polypeptide)
- AK2 (adenylate kinase 2)
- AKT3 (AKT serine/threonine kinase 3)
- ANKRD12 (ankyrin repeat domain 12)
- APMAP (adipocyte plasma membrane associated protein)
- ARHGAP28 (Rho GTPase activating protein 28)
- ARHGEF15 (Rho guanine nucleotide exchange factor 15)
- ATP5F1D (ATP synthase F1 subunit delta)
- BATF (basic leucine zipper ATF-like transcription factor)
- BOP1 (BOP1 ribosomal biogenesis factor)
- C5 (complement C5)
- C6orf62 (chromosome 6 open reading frame 62)
- CA12 (carbonic anhydrase 12)
- CACYBP (calcyclin binding protein)
- CASKIN2 (CASK interacting protein 2)
- CBFA2T2 (CBFA2/RUNX1 partner transcriptional co-repressor 2)
- CD81 (CD81 molecule)
- CDC14A (cell division cycle 14A)
- CDC14B (cell division cycle 14B)
- CDC40 (cell division cycle 40)
- CENPS (centromere protein S)
- CLN3 (CLN3 lysosomal/endosomal transmembrane protein, battenin)
- CLPX (caseinolytic mitochondrial matrix peptidase chaperone subunit X)
- COL1A1 (collagen type I alpha 1 chain)
- DNAI2 (dynein axonemal intermediate chain 2)
- DPT (dermatopontin)
- DSG2 (desmoglein 2)
- DUSP22 (dual specificity phosphatase 22)
- EDA (ectodysplasin A)
- ENPP1 (ectonucleotide pyrophosphatase/phosphodiesterase 1)
- ESR1 (estrogen receptor 1)
- FN1 (fibronectin 1)
- GPER1 (G protein-coupled estrogen receptor 1)
- HLA-DRA (major histocompatibility complex, class II, DR alpha)
- MYO10 (myosin X)
- NOTCH1 (notch receptor 1)
- PPIL2 (peptidylprolyl isomerase like 2)
- TMEM230 (transmembrane protein 230)
- ULK2 (unc-51 like autophagy activating kinase 2)
- VAV3 (vav guanine nucleotide exchange factor 3)
- ZNF451 (zinc finger protein 451)

Down-regulated or lower (9):
- AURKA (aurora kinase A)
- IPO9 (importin 9)
- EN1 (engrailed homeobox 1)
- ARHGAP33 (Rho GTPase activating protein 33)
- NRIP3 (nuclear receptor interacting protein 3)
- RETREG2 (reticulophagy regulator family member 2)
- NOS3 (nitric oxide synthase 3)
- CHCHD7 (coiled-coil-helix-coiled-coil-helix domain containing 7)
- ZNF83 (zinc finger protein 83)
